Organism: Homo sapiens
Source: Enrichr library LINCS L1000 Chem Pert
Set type: genes differentially expressed after treatment with a drug or compound
Resource: https://clue.io/

Up-regulated or higher (32):
- PROS1 (protein S)
- CBLB (Cbl proto-oncogene B)
- ACTL7A (actin like 7A)
- ANKRA2 (ankyrin repeat family A member 2)
- PHKA1 (phosphorylase kinase regulatory subunit alpha 1)
- AAGAB (alpha and gamma adaptin binding protein)
- ZP2 (zona pellucida glycoprotein 2)
- PTPN1 (protein tyrosine phosphatase non-receptor type 1)
- POLR1HASP (POLR1H antisense, pseudogene)
- ZRSR2 (zinc finger CCCH-type, RNA binding motif and serine/arginine rich 2)
- ZYX (zyxin)
- IDUA (alpha-L-iduronidase)
- DLD (dihydrolipoamide dehydrogenase)
- ZSCAN16 (zinc finger and SCAN domain containing 16)
- ZZZ3 (zinc finger ZZ-type containing 3)
- ZSCAN12 (zinc finger and SCAN domain containing 12)
- DICER1 (dicer 1, ribonuclease III)
- TGFB1 (transforming growth factor beta 1)
- ZNHIT1 (zinc finger HIT-type containing 1)
- PEBP1 (phosphatidylethanolamine binding protein 1)
- ZNRF4 (zinc and ring finger 4)
- HNRNPH2 (heterogeneous nuclear ribonucleoprotein H2)
- ZPBP (zona pellucida binding protein)
- ZZEF1 (zinc finger ZZ-type and EF-hand domain containing 1)
- NPRL3 (NPR3 like, GATOR1 complex subunit)
- PIGF (phosphatidylinositol glycan anchor biosynthesis class F)
- NRXN2 (neurexin 2)
- ZNF839 (zinc finger protein 839)
- CCND1 (cyclin D1)
- ZNF93 (zinc finger protein 93)
- ASGR2 (asialoglycoprotein receptor 2)
- ZNF84 (zinc finger protein 84)

Down-regulated or lower (21):
ADM, CCDC91, ITGB5, ZXDB, AKT1, AGPAT4, AURKA, ZXDC, PPP2R5D, LHCGR, CNOT8, KIR3DL1, AOX1, TRPM3, SMARCA4, CDADC1, CDKN2D, ABCA5, FKBP1A, ARL4D, CASP10

Set: CPC011 VCAP 24H-losartan-10.0
